Gene list: CPC018 A549 24H-baccatin iii-10.0
Species: Homo sapiens
Database: Enrichr library LINCS L1000 Chem Pert
Set type: genes differentially expressed after treatment with a drug or compound
Resource: https://clue.io/

Up-regulated or higher (95):
AREG AKR1B1 CD4 EAPP CCND2 ELAVL2 CORO1A PNLIPRP2 AP3S2 PSMB10 PMPCA VPS26C NOX5 TALDO1 NOX4 DDO NR4A3 EPS8 ATG9A TAFAZZIN A1CF ARHGAP11A FLT1 TANC2 TERF2IP
AKT3 ENC1 COPS8 HNRNPAB ZNF586 MBNL2 GDF10 HMBS HLA-F-AS1 MTCL1 CFLAR CCR9 STXBP1 ZNF132 HUS1 EN1 VAMP3 ARHGAP33 LOC220594 SNAP25 GUF1 TBC1D31 REX1BD CALU ARHGAP35
PTPN1 CPA2 DHRS12 PGM1 EBP FOXC2 DR1 EN2 IL16 APOE DNAH3 BMP15 EGFR CASC3 ASMTL ACAA2 CHD8 ST3GAL6 ARL4A MKNK1 CPN2 DDIT4 GNL3L ABCF2 SIRT3
RARB CCL18 PMP22 IKBKB NCK2 PTPN12 CD40 IKBKE PVALB NOSIP XBP1 COX7C ZC3H7B GNRHR ASB4 ITGB3 NPBWR2 HADHA GATA3 ARMH3

Down-regulated or lower (53):
- AGL (amylo-alpha-1,6-glucosidase and 4-alpha-glucanotransferase)
- AKR1A1 (aldo-keto reductase family 1 member A1)
- ANKRD12 (ankyrin repeat domain 12)
- ATG5 (autophagy related 5)
- ATP6V0C (ATPase H+ transporting V0 subunit c)
- BIRC3 (baculoviral IAP repeat containing 3)
- BMAL1 (basic helix-loop-helix ARNT like 1)
- CASKIN2 (CASK interacting protein 2)
- CASP2 (caspase 2)
- CCDC92 (coiled-coil domain containing 92)
- CD320 (CD320 molecule)
- CD81 (CD81 molecule)
- CIAO3 (cytosolic iron-sulfur assembly component 3)
- CLN3 (CLN3 lysosomal/endosomal transmembrane protein, battenin)
- CUL4B (cullin 4B)
- CUL9 (cullin 9)
- DHX9 (DExH-box helicase 9)
- DMAC2L (distal membrane arm assembly component 2 like)
- DPY19L2P2 (DPY19L2 pseudogene 2)
- DUSP3 (dual specificity phosphatase 3)
- EID1 (EP300 interacting inhibitor of differentiation 1)
- EP300 (EP300 lysine acetyltransferase)
- EPHA3 (EPH receptor A3)
- FRZB (frizzled related protein)
- GTF2E2 (general transcription factor IIE subunit 2)
- HGF (hepatocyte growth factor)
- IDUA (alpha-L-iduronidase)
- IGFALS (insulin like growth factor binding protein acid labile subunit)
- IL17RC (interleukin 17 receptor C)
- ITCH (itchy E3 ubiquitin protein ligase)
- ITGB3 (integrin subunit beta 3)
- KDM4C (lysine demethylase 4C)
- KNOP1 (lysine rich nucleolar protein 1)
- LAG3 (lymphocyte activating 3)
- LDLRAP1 (low density lipoprotein receptor adaptor protein 1)
- LRRC41 (leucine rich repeat containing 41)
- MYL9 (myosin light chain 9)
- NGRN (neugrin, neurite outgrowth associated)
- NMT1 (N-myristoyltransferase 1)
- NPHP4 (nephrocystin 4)
- PHC1 (polyhomeotic homolog 1)
- PREPL (prolyl endopeptidase like)
- PROS1 (protein S)
- RAB11FIP2 (RAB11 family interacting protein 2)
- RFX5 (regulatory factor X5)
- SQSTM1 (sequestosome 1)
- SYNRG (synergin gamma)
- TADA3 (transcriptional adaptor 3)
- TRAM2 (translocation associated membrane protein 2)
- WDTC1 (WD and tetratricopeptide repeats 1)
- ZNF783 (zinc finger protein 783)
- ZNHIT2 (zinc finger HIT-type containing 2)
- ZNHIT6 (zinc finger HIT-type containing 6)
